# AC-63-DM46_1uM

Organism: Homo sapiens
Source: Harmonizome dataset NIBR DRUG-seq U2OS MoA Box Gene Expression Profiles
Set type: drug perturbation
Association: gene-drug perturbation associations by differential expression of gene following drug perturbation
Measurement: gene expression by RNA-seq

Dose=1uM (Novartis, 3287)

Increased expression (22):
- RPL35 (ribosomal protein L35)
- RPS15 (ribosomal protein S15)
- RPS29 (ribosomal protein S29)
- RPLP2 (ribosomal protein lateral stalk subunit P2)
- RPS28 (ribosomal protein S28)
- ELOB (elongin B)
- POLR2L (RNA polymerase II, I and III subunit L)
- RPS19 (ribosomal protein S19)
- COX6B1 (cytochrome c oxidase subunit 6B1)
- RPS11 (ribosomal protein S11)
- C19orf53 (chromosome 19 open reading frame 53)
- GBP5 (guanylate binding protein 5)
- C19orf33 (chromosome 19 open reading frame 33)
- RPS21 (ribosomal protein S21)
- UBA52 (ubiquitin A-52 residue ribosomal protein fusion product 1)
- RPL15 (ribosomal protein L15)
- RPL36 (ribosomal protein L36)
- DCXR (dicarbonyl and L-xylulose reductase)
- TMSB10 (thymosin beta 10)
- COX5B (cytochrome c oxidase subunit 5B)
- CCT7 (chaperonin containing TCP1 subunit 7)
- KRT17 (keratin 17)

Decreased expression (9):
- NFKBIA (NFKB inhibitor alpha)
- VRK2 (VRK serine/threonine kinase 2)
- LRRC37B (leucine rich repeat containing 37B)
- RPL11 (ribosomal protein L11)
- HEG1 (heart development protein with EGF like domains 1)
- ARPC2 (actin related protein 2/3 complex subunit 2)
- PGAM5 (PGAM family member 5, mitochondrial serine/threonine protein phosphatase)
- SYCP2 (synaptonemal complex protein 2)
- CDIPT (CDP-diacylglycerol--inositol 3-phosphatidyltransferase)

Link: https://pubchem.ncbi.nlm.nih.gov/compound/3287
